# LJP007 A375 24H-GDC-0068-10

Organism: Homo sapiens
Source: Enrichr library LINCS L1000 Chem Pert
Set type: genes differentially expressed after treatment with a drug or compound
Resource: https://clue.io/

Up-regulated or higher (59):
LOC100272216, CD52, CYBA, TST, TLE4, HNMT, DDAH1, F2RL1, DEPP1, SPRY1, CXCR4, AKR1C3, TUBA1A, SASH1, AKR1C2, SCGB2A1, A2M, C3, RHOV, STX1A, ISG20, CES1, SRGN, MAN1A1, BEX1,
RBKS, AREG, MAST4, PBXIP1, HERPUD1, GSN, KRT19, CCNG2, SERPINA1, PLCB1, AKR1C1, PLPP3, GSTA4, MDFIC, JUP, JUN, DDX10, ALDOA, TPD52L1, COX7A1, TXNIP, TM9SF3, CFLAR, AHR, LOC100505650,
SCGB1D2, CLEC11A, CFH, HTATIP2, MAPK13, SERPINA3, KRT18, NT5E, NR4A2

Down-regulated or lower (24):
- ADD3 (adducin 3)
- C7 (complement C7)
- CALB1 (calbindin 1)
- CHEK1 (checkpoint kinase 1)
- DNAJB1 (DnaJ heat shock protein family (Hsp40) member B1)
- ENO2 (enolase 2)
- EPHA3 (EPH receptor A3)
- GPI (glucose-6-phosphate isomerase)
- H2BC8 (H2B clustered histone 8)
- HOXA5 (homeobox A5)
- HPRT1 (hypoxanthine phosphoribosyltransferase 1)
- IFRD2 (interferon related developmental regulator 2)
- MICALL1 (MICAL like 1)
- MOK (MOK protein kinase)
- OSBPL8 (oxysterol binding protein like 8)
- PAICS (phosphoribosylaminoimidazole carboxylase and phosphoribosylaminoimidazolesuccinocarboxamide synthase)
- PCCB (propionyl-CoA carboxylase subunit beta)
- PCDH9 (protocadherin 9)
- PTGDS (prostaglandin D2 synthase)
- S100A2 (S100 calcium binding protein A2)
- SLC16A1 (solute carrier family 16 member 1)
- SLC4A4 (solute carrier family 4 member 4)
- TCL1A (TCL1 family AKT coactivator A)
- ZNF395 (zinc finger protein 395)
